# Cortex RNA M37 Module (Skyblue3) PMID26900923

Organism: Mus musculus
Source: Enrichr library HDSigDB Mouse 2021
Set type: gene signatures collected for Huntington's disease research
Resource: https://www.hdinhd.org/

Genes (362):
Esf1, Dnajc5, Gpd2, Sfmbt1, Trim23, Clcn4, Cadps, Pik3r1, Tardbp, Zdhhc17, Rspo3, Exoc6, Cxxc4, Pibf1, Cdc42se2, Pgm2l1, Glyr1, Wdr44, Cadm2, Msh2, Cdkl2, Gcc2, Ccdc88a, Atp2b4, Glcci1,
Socs6, Grem2, Dsel, Slc23a2, Galnt1, Negr1, Lonrf2, Dpp6, Mtmr7, Cul4b, Copa, Slc7a14, Ubr1, Herc3, St7l, Zwint, Bri3bp, Gpr22, Lmo3, Arfgef1, Prps2, Slc35a3, Cul4a, Mapre2, Ccdc73,
Pcdh10, Pdik1l, Dnajc6, Akap11, Zzz3, Dcun1d4, Pcyox1, Fam120c, Mtmr6, Jak1, Oxr1, Gabrg2, Chm, Papolg, Esrrg, Ankrd45, Pja2, Gabra1, Acvr2a, Dek, Ptprn2, Grm7, Hltf, Epha6, Cbfa2t2,
Trhde, Rtf1, Yipf6, Zmat4, Spopl, Rap1gds1, Tasor, Scn7a, Chml, Fgf10, Nek7, Gucy1b1, Satb2, Zdhhc2, Zmynd11, Ppm1a, Cdh13, Sppl2a, Wdr47, Pik3c3, Marchf7, Kcnd3, Thnsl1, Pcm1, Mbtps2,
Eif3c, Fbxl17, Ap3m2, Polr2b, Pign, Mllt3, Atp2c1, Pbrm1, Dhx9, Ttll7, Galntl6, Nsf, Necab1, Gsk3b, Zfx, Pkn2, Robo1, Pcdh19, Xiap, Smad2, Mtrex, Htr5a, Peg13, Map3k2, Evi5,
Cse1l, Tmem74, Dzip3, Rasa1, Lancl2, Sv2a, Xpot, Ddx42, Osbpl1a, Alg11, Ccdc85a, Ttc9, Ccny, Resf1, Elavl2, Slc30a4, Cyria, Rabgap1l, Slc24a3, Magi3, Unc5d, Eif4enif1, Dcaf7, Eif2ak1, Gda,
Txndc16, Prkacb, Fastkd2, Fig4, Ipo7, Ggps1, Golga1, Srpk2, Tspyl4, B3galt1, Anks1b, Usp45, Vps39, Gopc, Il1rapl2, Ypel2, Bpnt2, Gclc, Cadps2, Plxnc1, Ate1, Pak3, Bclaf1, Rfx3, Snx13,
Stxbp6, Me2, Cep76, Cdh18, Cltc, Prkci, Clip4, Tafa2, Ube3c, Ncoa7, Abcb7, Pds5b, Csnk1g1, Stau2, Nalcn, Elavl4, Fmr1, Ssx2ip, Vps53, Tcf4, Gnaq, Zbtb41, Zkscan1, Mbnl2, Foxp1,
Prkaa2, Stam2, Nlgn1, Epha4, Ric3, Nexmif, Epha7, Fam8a1, Gnl3l, Tomm20, Amph, Ipo5, Smarca1, Kcnc2, Fut9, Thoc2l, Tnfaip8l3, Copg2, Prdm4, Fbxl3, Atl1, Washc4, Far1, Eif5a2, Tmem106b,
Gls, Rabgap1, Pcyt1b, Dcp2, Rufy3, Cd47, Gpr155, Smap1, Mfsd6, Plppr4, Lmbrd1, Ssr1, Mapk1, Marchf6, Bcat1, Tdrd7, Ap1ar, Stum, Gabra4, Trip4, Ppp2r5e, Brms1l, Pcdhac1, Zyg11b, Snx19,
Dnm3, Fam169a, Rc3h1, Hcn1, Nckap1, Kpnb1, Bmpr1a, Slc41a2, Zc3h14, Kantr, Pdk3, Acsl4, Cntn1, Ppt1, Pcdh9, Pum2, Nceh1, Cand1, Lrpprc, Ttc9c, Sugt1, Lnpk, Cdc27, Fbxw11, Rlf,
Usp46, Syt1, Pnma2, Ndrg4, Psmd1, Azi2, Ddx6, Klhdc1, Pcdh17, Itgbl1, Cyb5b, Synj1, Ipo11, Ddb1, Vps50, Pcmtd1, Hif1a, Dnajc18, Znrf2, Kcnd2, Astn1, Rab11fip2, Rnmt, Atg4c, Dcaf10,
Yy1, Aph1b, Sp3, Sh3gl2, Chic1, Fnip1, Pam, Gmps, Krt222, Cpsf2, Rfc1, Gosr1, Armh4, Cacna2d1, Efr3a, Pde1a, Paip2b, Dnajc14, Snap91, Epb41l3, Acer3, Slc35b4, Aplp2, Atxn3, Ulk2,
Lrrtm4, Rdx, Prkg1, Trim44, Recql, Grm8, C1ql3, Ccdc50, Etv1, Eps15, Gria1, Clmp, Chl1, Mctp1, Sema3e, Taok1, Cbx5, Mosmo, Faf2, Syt4, Slc8a1, Ppp1r7, Macrod2, Tmem184c, Gabrb3,
Runx1t1, Neto2, Snx12, Spock1, Epm2aip1, Senp7, Cacnb2, Kpna1, Rlim, Rbbp6, Tmem126b, Ptpra

Study: PMID:26900923
